# KSR2 knockdown 96h A549

Organism: Homo sapiens
Source: Enrichr library L1000 Kinase and GPCR Perturbations
Set type: genes differentially expressed after knockdown, knockout, mutation or overexpression of the named gene
Resource: https://clue.io/

Up-regulated or higher (300):
TBC1D17, PLSCR2, PSMD5, SLC66A3, TMEM8B, KIF17, XIAP, GPR135, CYRIA, NCKIPSD, RBMXL2, THAP3, MOGAT2, RAB15, OR1A2, MAGEC2, ITPKC, HES2, KLF15, CT55, NELFE, CATR1, SPSB3, MPIG6B, EEA1,
LOC220077, PLCH1, REM1, GAD2, TUBB2A, GRIN1, RS1, RRP8, TEC, MRNIP, ZBTB39, GATA2, PPP6R2, ZNF287, ZNF257, MYL6, ULK4, CMKLR2, SLPI, RALYL, GNRHR, ZNF35, PDCD10, PPARD, GNG13,
SCYL2, CDK3, LINC02249, PTK6, HEXA-AS1, PAPOLG, ZNF3, NR6A1, ERC2-IT1, PIM2, MAGEB4, ZBTB44, RGSL1, SHANK1, UBR2, NPHP1, ZMAT5, C3AR1, BMX, RBM48, ZNF562, LILRA5, TMEM231, DKFZP434A062, CST8,
TESPA1, C10orf95, IL25, TRMT9B, ADAM5, ERP44, POFUT2, SNAPC4, ERAP2, TMEM53, CST2, HCG9, ZSWIM1, GPR88, ARHGAP32, ATP6V1B1, TFIP11, GPR4, YJU2B, KCNN3, NPY2R, NRXN1, PCDHGB5, LOC257152, S1PR5,
MTMR8, SLC6A5, F2RL3, WNT3, GABPA, CTDSP2, DNAH9, PTPRH, IGSF9B, RAB6A, RNF122, MYO7B, TSHB, CNNM2, CYRIB, CUL3, IPO8, GATB, DENND2D, DYNC1I2, B3GALT1, DNAH17, NEUROG3, FAM204A, STAM2,
KIR3DX1, METTL5, VIPR1, TAS2R3, SDS, CFAP46, GRM7, ZCCHC14, CLDN14, BLZF1, TRPM3, USP27X, RAP1A, PSPN, GEMIN7, PRSS50, TUBB7P, LINC01711, ZNF480, TSPYL2, TLX3, GOLGA8G, CREG1, PIAS1, GSN-AS1,
AVPR1A, VIPR2, BPESC1, THRB, SERPINA3, BRD3OS, SLC5A7, F2RL2, FERRY3, ADAM30, KRT37, RASAL2, PSG2, LOC647070, TRPC7, AP3S1, GHRHR, ZNF770, ASH1L, CCNA1, TSPOAP1, PPARGC1A, NCR1, DENND1A, MC3R,
NRG2, EIF4A2, ZNF202, PARP11, HTR3B, SLC19A4P, POM121L2, LRRTM2, KCNA6, OMP, MTNR1A, DKFZP434C153, IFNW1, NRXN2, TRIM21, PYY2, LOC100507164, GCM1, IRAK4, KIR2DS4, TRIT1, XYLB, CNOT2, GPR173, ANKRD2,
NSUN7, IKZF1, KLHL35, MFSD11, LINC00837, BLTP3B, BABAM1, RYBP, GTPBP1, ADRB2, KIAA0087, CCDC40, TRAPPC13, LOC100294145, EDA, FETUB, RARS2, TOX4, FLRT1, KHDC1L, TRIM48, RNF17, ZNF324, MASP1, MATN1,
TRPV5, H2AC15, IL3, PRO2012, HOXD11, OPRPN, JHY, KNL1, VPS50, DHDDS, ACTR6, PBOV1, ZFTRAF1, WNT1, ATP7A, TUBB1, ERAP1, CARD14, RNF24, ZNF75D, ST7L, MYL4, PPP1R3A, PIN1, OR7E87P,
PEX16, BACH1, TIAM2, NECAB2, BEAN1, CEBPD, LOC282997, SREK1IP1, ZBTB7A, ITGB1BP2, OR2W1, ACE, PCDHB6, ZSCAN32, HRH3, R3HCC1L, NAA11, VENTX, OR12D2, LOC100130331, XRCC1, IL7, OCLM, PPARA, UFD1,
TACR1, CNOT4, PRAMEF11, NPY6RP, TRMO, ATP4A, MYH14, CFAP410, CTAG2, ZNF154, IBA57, IKZF3, FOXK2, ZNF493, CD101, SMUG1, SYN3, ORC4, TPSD1, SLC14A2, DIAPH2-AS1, PCLO, OR1A1, CRCP, PFDN6

Down-regulated or lower (300):
TIAL1, SYNE1, ZZEF1, U2SURP, CDC7, UBE2G2, TOMM40, PLK4, IDH1, ARHGEF1, CTDNEP1, RRP7A, PRSS1, CHRD, PCBD1, KPNA1, KCNAB3, PPAT, RET, RPL32, MLEC, MARS1, PKP4, PSMA1, KDM4D,
RAF1, TUBGCP2, UBE2C, PGK2, KANSL2, SUCLG2, TCL6, RPS12, PRPS1, CLTA, PUS1, GTF3C2, NOP56, RPS19, NAT9, SLC25A3, TIAM1, SGF29, TYMS, SNAP91, MNMIP1, PEMT, DCTN4, CDK1, ACP1,
FCN2, FBRS, RPS13, ANKZF1, TUBB, MAP6D1, RRP1B, OPA1, DCAF4, FASTKD4, SH3GL1, RPS18, TLE6, ARMC6, EEF1G, EML4, LRRC36, LRRC20, MCAT, BCLAF1, CATSPERZ, SYNJ2, NCAPH, SUMO2, PNMA2,
EEF2KMT, ENTPD2, EPN1, ADAM20, LOC254896, NFKBIB, FLJ11710, AKAP10, PAK2, BRF1, NCAPH2, CRTAP, SS18L1, UNG, DMP1, TIMELESS, TRIP4, NUP42, TPST1, RPL13A, DMAC2, EEF1A1, EMC1, LRRC14, RPS4X,
MTMR4, GRK3, ZBTB14, CORO7, C11orf24, SETD2, STX12, PODXL2, AVL9, SMG5, ANKRD28, RPL21, GLI1, SCN5A, PPP2CA, PEAK1, MDFI, KIF2A, APEX1, BCCIP, MPRIP, RPL30, HMGB3P1, STOML2, GSK3A,
PRKAG1, SRRT, SMAD6, NTN3, TBXT, UXS1, NDC1, EIF5A2, CYB561D2, PLOD1, SMARCC2, UBA3, ZNF613, LOC157562, SLC25A11, RPS24, DHX58, THOC7, AKAP7, RIF1, KSR1, ATAD3A, STX10, FCHSD2, PIGB,
ATXN2L, OXA1L, WDR74, UNC119, FAF1, ERG28, NUP88, MSH6, HOXB7, TBX19, RPS23, KIF14, TPSG1, ESRRA, ACADS, RAI1, NUDC, MID1IP1, SLC13A2, PRM1, ZNF484, OPN3, SLC25A15, DDOST, RPL13P5,
HIVEP3, AURKAIP1, UPP1, UMPS, IPO7, CTRC, CCT2, UBTF, TIA1, SLC7A1, RNPS1, SRSF2, PIN1P1, EML3, KRT33B, LY86, MYO10, PPIEL, ZMYM4, NCOA3, YBX1, ASIC1, COL7A1, MARF1, PGK1,
EIF2B1, GDF15, SRSF1, LETMD1, PKMYT1, ZHX3, TIMCC, POLR2D, KPTN, MRPS34, GSTT4, KCNK7, CNIH3, PRKN, RINT1, MRPL12, ATP6V1B2, FNTA, TRMT13, POLR2H, TSR1, RHBDD3, PPM1G, PPIC, ZNHIT6,
ADRA1B, MPV17, IGHV5-78, PSMB5, PDE11A, GMEB1, RBMS2, SMYD5, BCKDHB, DVL1, IPO9, ANAPC1, CHMP6, DNAJB12, CFAP70, HAUS5, HMGB1, LDHC, LIMK1, MGAT5, CCDC134, KIF20B, BRF2, CNTN1, TFB2M,
GPS1, CLN6, RPL23A, TOP2A, RPLP0, FTL, NABP2, PRKCSH, EXOSC2, BTBD7, ALG12, NPC1L1, B3GNT4, CRYGC, TUBGCP3, TASOR2, PTGDR, SNORA21, NOL9, NKX2-8, TACC1, HJURP, RPSA, KPNA2, IFNA6,
ANKRD7, FOXM1, CCNT2, C5AR2, RPL41, VWA7, TUFM, TMEM267, NDUFAF3, HIC1, MRPL58, SDHB, MYH15, AKAP4, EIF4EBP1, LEPR, RASGRP2, EIF5, CLDN11, RAB11FIP5, STUB1, SCTR, ABCF2, POLR3K, TRAF2
